Organism: Homo sapiens
Source: CM4AI KOLF21J CRISPRi Gene Perturbation Atlas, Harmonizome

Up-regulated genes (217):
SPMIP9, HBM, TPPP2, XCL1, SNAPC1, FGFR2, EIF4H, CRBN, PGLYRP2, IRF4, ARX, LDB1, HES3, ACSM1, GMEB2, NOBOX, GMFB, DEPP1, ACY3, CSPG4, RIMBP2, HLA-DOB, POU3F2, ZBTB7A, OR1M1,
TDRD9, CCDC14, CDH22, MYO5B, FBXL18, CAPSL, TPTE, BBS12, PROX2, OR10G7, ARHGEF11, APIP, ZNF184, SPRN, NOXA1, AHSP, MOS, RIN1, ADAT3, C20orf204, OXER1, CSNK2A3, LYL1, MTNR1B, FHOD1,
CDH17, KPNA7, GUCY1A2, CBLN2, ZNF736, RNF141, SPATA1, SIGLEC15, LAMB4, USP26, SLC22A9, SPDYE6, TAS2R13, SPMIP1, TMEM276-ZFTRAF1, COL6A5, GMCL2, CCDC6, DDX43, CTSE, LRRC51, SPATA31H1, OOSP1, MUCL3, CLEC1B,
TAS2R42, SACK1A, BDKRB2, ATP13A4, NANOGNB, ZAR1, NFILZ, TOR4A, UBE2E2, ERVW-1, OPRK1, SLC6A3, CD34, QPCT, PCDH8, RTBDN, SCAP, RFPL3, TRIM50, ZBBX, MYLK2, ZWILCH, SPINT3, METTL13, POF1B,
ZNF648, TRPV6, HORMAD2, SAMD15, COL19A1, HSPA1L, PTGS1, ZNF98, TUBB1, XRCC4, CHRNA1, ZNF467, ACP7, ADIRF, TESPA1, PRSS21, PNLIPRP1, FFAR2, OR10AG1, MYOM3, SSMEM1, OR2A25, FABP9, HPGDS, MUSTN1,
TTC36, ITGB7, DBR1, ZNF324B, LRRC26, SPINK14, FAM209B, PAX5, EP400, ZNF835, CTAGE4, DRC9, CYP4V2, ALDOB, SEMA3G, ZSCAN1, FCMR, GFY, GPBAR1, ANKK1, SLC7A13, AGR2, F11, CYP4A22, CLTCL1,
SFN, NUTM2F, MYO1G, FGF16, AADACL3, REXO4, SERPINA9, TYW1B, C9, CCL25, TAS1R1, SPRED3, LRRN4CL, BCO1, PCDHA3, HNRNPUL2, FGR, FZD9, DRD3, MFAP4, SLC6A7, ASCL1, BMP5, SPAAR, CTNNBL1,
PXT1, IL31RA, SLC28A2, H2AJ, C2orf80, GASK1B, BICRAL, A1CF, DUXB, IZUMO4, POU6F2, XKR3, REELD1, CSMD3, MC5R, CRISP2, FITM1, N4BP2, C1orf162, HTR6, TPRX1, CIAO1, P2RY8, ANGPTL3, DGKE,
MYBPC1, ILRUN, CXCR5, CPB1, SRRM4, EPPIN, MRE11, C1orf105, ISLR2, PDE1B, ZNF626, TNS4, GGN, RRAD, CALML6, SLC60A2, BTN1A1

Silenced gene: ARHGEF19
